# A549_Obatoclax Mesylate_100nM_24h

Organism: Homo sapiens
Source: Harmonizome dataset Sci-Plex Drug Perturbation Signatures
Set type: drug perturbation
Association: gene-drug perturbation associations by differential expression of gene following drug perturbation
Measurement: gene expression by RNA-seq

Obatoclax Mesylate 100nM perturbation in A549 cell line at 24h timepoint (Sci-Plex)

Increased expression (500):
GAPDH, KRT8, KRT18, SLC7A11, RPLP1, ALDH1A1, MAP1B, FTL, CENPF, AKR1C2, ALDH3A1, PRRC2C, TKT, WWTR1, HSP90B1, RNF213, MKI67, TUBA1B, ZFHX3, POTEF, PLD5, RPL15, PFN1, PMEPA1, HSP90AA1,
U2SURP, MAP7, RPS6, CAMSAP2, PDIA6, RPS8, GCLC, LARP4, ZFR, PTMS, P4HA1, HUWE1, MAD1L1, TOP2A, MBNL1, NCAPD2, IGSF1, CKAP4, BCAP31, GCLM, PTPRM, CCNT2, CLEC16A, LDHA, PRKDC,
SLC38A1, PDZD8, PCDH9, VGLL4, SLC25A17, DCBLD2, TK1, LDHB, KDELR1, PHF14, TNFRSF10A, NFIA, PEAK1, GPC6, ANXA11, KIF5B, FNDC3B, KRT7, RNF217, ALCAM, DSG2, RPN2, TBL1XR1, SCAF11, VCP,
NUSAP1, SBF2, CFDP1, SRRM2, CD151, TSPAN15, TPI1, INO80, BRI3BP, RAB10, CTSD, UQCRC2, PRICKLE2, AKR1C3, GFPT1, RPLP2, CTNNA1, TUBB, EIF4G1, SH3D19, ABHD12, GABRB3, DIDO1, BRIP1, MLLT3,
NDUFAF5, NOP56, NAP1L4, NUP214, MYL6, NACA, PCCA, TRIR, SMG6, RBBP8, DIAPH1, MPHOSPH10, NSRP1, ACTN4, ZNF251, ASCC3, RPS6KA3, ZFAND5, MESD, GTF2IRD1, BRCA1, CYP20A1, ATAD2, HSPA5, NFIB,
CBL, SFMBT2, FTH1, PLEKHA1, BASP1, EIF5AL1, TRIM28, GOPC, UBL4A, SHARPIN, CCND1, UBE2S, MOSMO, LOC112694756, MDM2, EHBP1, ATP2B1, CREBBP, AGAP1, CTNND1, CEACAM6, PBX3, RRP1B, YWHAB, MZT2B,
PRMT3, LMBR1, SLC25A21, VIM, MICU1, LLGL2, KRIT1, CANX, CYBA, PLEKHA6, MAP4K3, BMPR1B, FAM169A, ITGA6, IGF1R, RPL13A, PCYOX1, POLR2L, KDM6A, KAT6B, MYCBP2, NUP155, MRPS34, ASPM, KIAA0232,
MAP4K5, UVRAG, ZNF609, PTP4A2, SCD, RPL5, EPB41L1, RNF111, AGO3, SKAP2, CHMP2A, LAMC1, KPNB1, PSMD1, EPB41L4A, ADGRG6, NRDC, PRKRIP1, PPP1R13B, RABGAP1L, PDCD11, HADHA, PGPEP1, TMPO, MORC4,
ZNF217, RPL27, TCF25, DUSP16, H3-3B, VPS72, CDK13, KNTC1, ARPP19, USP24, DMWD, HSPA4, HOMER2, RERE, UBASH3B, SLC1A5, SELENOI, SLC75A1, ZYG11B, MGME1, DIPK1A, DCDC2, KLHL23, NUP160, EMP2,
TSC22D1, PAFAH1B2, CEMIP2, SEPTIN11, RFX3, NBR1, STIM1, FANCC, LCOR, FAM20B, TXNRD1, TALDO1, DOP1B, NAMPT, SNX9, CSNK1G3, HSPH1, SHOC2, TOP1, PCBP2, THOC2, MLEC, RPL4, SLC25A1, NCOR1,
SIK3, STAU2, COX8A, NTS, PANK2, METTL2A, MTREX, FKBP5, ANLN, RDH10, CHD4, NT5C3A, TTC17, LY6E, S100A4, ATAD1, RBM10, NDUFB11, STAT1, ELOB, EGLN1, ESCO2, EXOC4, ARHGEF12, PDSS1,
LYN, TMSB10, CCT3, GOLGB1, CD81, SSR1, DCLK2, HMG20A, ACACA, KLHL5, TIMM17A, SAMD1, UGP2, GOLPH3L, TOMM6, ECE1, TOMM20, CACYBP, PSMA4, PSMD5, TRIM44, PRKRA, TRA2A, RFLNB, NUP88,
STOM, PRMT9, FRS2, EIF2AK1, GMCL1, NFATC2IP, GKAP1, SPATS2L, MYO1E, PCGF6, ZDHHC20, ZDHHC13, RNF13, KNOP1, RPL18, KANSL1L, RALY, GCNT2, FUCA2, CLIC1, TCERG1, PBX1, RPL38, AHCYL1, MAGT1,
FBXO46, PDCD6IP, COX6B1, RAPGEF2, SNX1, HDAC4, AQR, FBXO34, SACS, HSD17B12, SH3PXD2A, DHRS3, JOSD1, ATRX, EIF2AK2, MTOR, UTP20, WDR20, SLC9A2, TMEM165, PTGES2, TMTC3, CELSR1, MGST2, TRIM16,
HAT1, SSRP1, HERC2, RBL1, USP49, DDI2, METRN, SSBP3, EPN2, C1orf122, REEP5, FBXO17, ANKRD44, GRN, TAF6, RPL17-C18orf32, TAF7, TTC19, IER5L, EMSY, MCM6, NTPCR, ZNF438, LTBP1, INO80D,
SF1, BAZ2A, USP22, SEL1L3, ALDH7A1, VEZT, NAA15, TMCO1, HSPBP1, FUS, POLK, CASC3, RNPS1, RPL12, SLC2A1, RPL30, TMEM127, URB1, NHSL1, PCDHB16, QRSL1, TPM2, BCL2L1, XBP1, EIF3B,
VRK3, UCK2, PLS1, TBC1D4, POLR1G, NAPEPLD, CCDC34, EIF3H, FRMD5, PSMA5, PAK4, HNRNPH1, CEBPZ, MMS22L, CAPZA2, UEVLD, DDX56, TCP11L1, DNAH14, CTPS2, DIAPH3, FAM120C, SERBP1, CTNNB1, SLC4A2,
ARK2N, SEC23A, VAMP8, WASHC4, RPS23, NLN, TIMM50, PPP1CC, MBD5, PNPT1, TMX1, PSPC1, S100A10, CCNT1, RHOBTB1, BDP1, CDR2, EXOC5, AIFM2, TOR1AIP2, CLASP1, PRR11, IL18, SLC7A5, RBCK1,
ERBIN, APAF1, SNF8, INTS2, CALM1, BCAR3, HEATR1, AHSA1, ARIH1, DGAT1, CENPB, CTSC, TFPI2, ACTG1, BIRC3, SEPTIN6, GPS2, RASAL2, TBXAS1, TLN1, EEF2K, ZC3HAV1, MYBL1, SMARCA5, ADH5,
APLP2, DGKE, KANSL1, EVI5, TUBB4B, EIF4G3, PDIA3, OS9, CANT1, NDUFA10, LRPAP1, NSD1, INTS9, NPLOC4, FANCI, PAWR, IL1R1, DYNC1LI1, PUM1, BCOR, EIF5B, ATP13A1, GPR135, HPGD, NQO1

Decreased expression (500):
ABCC3, PTGR1, CUX1, ZBTB20, WWOX, HIP1, NRG1, GPRC5A, RAD51B, PHGDH, CMIP, IMMP2L, NBEA, LGR4, CACNA1D, AUTS2, IGFBP4, IGF2BP3, RPS2, XIAP, BCAS3, PTPRK, LIMCH1, FAF1, TFPI,
NFAT5, DOCK5, PSME4, CNTNAP3B, PATJ, LMNA, MYADM, SIPA1L3, RPS11, PLEC, PTK2, PDE4B, PDE8A, AKR1B10, LRMDA, ANKIB1, DYNC1H1, RAPH1, LRBA, SHANK2, THSD4, ARHGEF28, LPGAT1, ATP1B1, TNRC6B,
ITGB5, ITGB1, FAM222B, ITGA3, PTPN12, GMDS, TTC28, MUC5AC, EPHX1, CP, LAMB1, C5, FCGBP, SQSTM1, GPATCH8, FLNA, ST6GAL2, EVA1C, SERPINE1, ZKSCAN1, CHD9, TACC1, ALDH3B1, RBM39, QRICH1,
FBXO11, MUC5B, SLC25A13, ZCCHC7, TBL1X, SERINC5, BICC1, ATXN1, KYNU, FAM168A, DENND4A, ANKRD11, DENND5B, CLIP2, FOXK2, CERS6, PON2, EPS8, PARD3, TMEM245, PACS1, AKR1B1, LPP, ATXN2, PHC3,
PHACTR4, RFX7, COP1, PLPP1, MSI2, NPAS2, AKR1C1, TRIO, ETV6, FYCO1, MAP4, PPP2R5C, EDF1, SLC22A23, WDR70, VCAN, RARRES1, EIF4B, UBAP2, KIF13A, CDC27, KIAA1958, RBMX, MVP, ABCC2,
PLA2G4A, IRS2, PARN, TM4SF1, MARK3, MYO1D, WRN, GON4L, MUSK, ATG7, ROCK1, THRB, PRPF8, CYP24A1, KIAA0319L, VCL, NF1, GBE1, MED13, SRGAP1, MAGED1, PRKD2, FBXL20, NEDD4, CYFIP1,
EML4, CDK17, AXL, UBE2D2, DGKH, PLEKHH2, ZNF146, MAP3K7, ZBTB35, YBX3, ANXA7, DICER1, CEP290, GOLM1, PDLIM5, TPCN1, RNF19A, CPLANE1, CUL4A, SP3, COPB1, TEAD1, PAPOLA, SREBF1, NSD3,
RALGAPA1, DOCK4, ZFAND3, HIF1A, ATP2A2, SPTAN1, KPNA4, GDI2, ERC1, MORF4L1, PPP2R5E, ERRFI1, SNX25, ARF4, SLTM, STRN, DPY19L1, TENT2, CHD1, TLN2, PKP4, LAMA5, AGO2, DIAPH2, ADCY8,
USP36, FRMD3, ARHGAP12, BICD1, EHMT1, MYOF, TRMT61B, AATF, NR4A1, S100A6, ILF3, LRP8, DNAAF9, PPFIBP1, HNRNPU, CRK, BRAF, PICALM, JUP, TTC7A, PALLD, NIPSNAP2, NUMB, DAPK1, PDE10A,
SPATS2, PIK3CB, B4GALT1, SLC22A3, UBE2E2, CNKSR3, ATE1, HDAC8, TRPM7, RALGPS2, NETO2, ACAD10, MACF1, STXBP5, WDFY3, GNG12, ATF7IP, SVIL, CYB5B, CARM1, GPRIN3, LASP1, STAM2, AOPEP, STIL,
MYO18A, UACA, ELL2, KLF3, DENND4C, FAM107B, ITGA2, BAIAP2L1, PRG2, GALM, FOXK1, GLDC, MON2, DARS1, BIRC6, CLPTM1, LRRK1, GLG1, NKTR, PTGES3, CA12, PI4KA, ITCH, LRRC28, SPG11,
PHB1, TLK2, GSK3B, MLPH, USP9X, GALNT15, ATP9B, GLE1, NMT1, SON, PLCB4, TMTC2, CD38, DDX52, SSR2, RPLP0, PTAR1, SUZ12, KIF13B, RBM5, ANAPC16, PFKP, ARMH3, FILIP1, PPM1B,
GPR39, PLD3, MICAL3, OLA1, COG5, TFG, FOXP1, NDUFAF6, EFNA5, UGGT2, LIMD1, DSTN, FAM177A1, RBFOX2, BOD1L1, DTNB, FOSB, GCC2, PHLPP2, ERC2, ARHGAP29, PHLPP1, RNF38, CTDSPL, MKLN1,
CORO1C, CCDC57, TRAPPC8, WIPF1, PIKFYVE, NPTN, MLLT10, POU2F1, CD2AP, CKAP5, OGDH, YWHAZ, ABL1, DERL2, PROCR, KHDC4, DLGAP4, ZNF124, EEIG1, FNDC3A, FOXN3, SMC6, PDXK, ARHGAP35, SLC45A4,
MACROD2, MAN1B1, R3HDM1, TMEM135, IQGAP2, CDK6, MLH3, SERPINA2, TAOK1, MMS19, SCN9A, EPB41L2, SART1, ANAPC5, RUVBL2, UNK, OPHN1, DST, RRAS2, FIGN, SMG7, DMXL1, RECQL, AKAP9, FBXL17,
APTX, GULP1, RRBP1, EZR, TECPR2, POM121C, SECISBP2, ENTPD5, LRRFIP1, CTSB, FAF2, WDR26, KANK1, SLC23A1, GFM1, TNFRSF10B, HSPG2, ZNRF3, RPL39, RBM6, ATP11A, TTC39C, DOCK10, BRD4, TBCD,
ITFG2, CNTN1, FUT8, AFF4, PROC, SMARCC1, LDLR, ZNRF1, RPL19, ASH1L, KDSR, RORA, PLIN4, GPR107, PSPH, MAPKAPK2, PUS7, SEPTIN9, ARHGAP32, ARHGEF3, ASXL1, SCARB1, SMAD3, SLC5A11, CPPED1,
OTUD5, FHIT, CRTC1, LUC7L, HACD1, PPP2CB, SSH1, UGDH, BCL11B, CFLAR, ARHGAP1, SYNE2, MEF2A, DNPEP, UIMC1, UBE2E1, SOAT1, RABL6, WDR41, KIFC3, CDH4, NSMCE2, ADAMTS10, DIP2B, CNNM1,
UGCG, EPRS1, SOCS5, XRN1, PTPN2, DNM1, BICDL1, HNRNPUL1, MAP3K14, DCUN1D4, TMOD3, LGALS8, ZNF652, EGR1, DENND6A, ADIPOR2, UBAC2, IPO9, USP34, FBXW2, SEC11A, ZNF33A, PRTG, EIF3K, USP47,
FUBP1, HOOK3, SNX6, N4BP2L2, SLC2A6, KLHL29, PDE4D, NCOA1, SYAP1, AHCY, STXBP4, THSD7A, ZMYM2, PDE1C, CDH2, AK2, CAMK2D, VARS1, ZNF787, COQ8B, MAP4K4, PTEN, AARS1, USP32, BSG
